# LJP009 HEPG2 24H-ON-01910-10

Organism: Homo sapiens
Source: Enrichr library LINCS L1000 Chem Pert
Set type: genes differentially expressed after treatment with a drug or compound
Resource: https://clue.io/

Up-regulated or higher (75):
- AAK1 (AP2 associated kinase 1)
- ACTN1 (actinin alpha 1)
- AKAP12 (A-kinase anchoring protein 12)
- ALCAM (activated leukocyte cell adhesion molecule)
- ANXA1 (annexin A1)
- ANXA3 (annexin A3)
- APOBEC3B (apolipoprotein B mRNA editing enzyme catalytic subunit 3B)
- AREG (amphiregulin)
- ASPN (asporin)
- ATF3 (activating transcription factor 3)
- ATP2B4 (ATPase plasma membrane Ca2+ transporting 4)
- CAPN2 (calpain 2)
- CASP7 (caspase 7)
- CAV2 (caveolin 2)
- CCN1 (cellular communication network factor 1)
- CCR7 (C-C motif chemokine receptor 7)
- CD55 (CD55 molecule (Cromer blood group))
- CEP170 (centrosomal protein 170)
- CHIC2 (cysteine rich hydrophobic domain 2)
- COCH (cochlin)
- DBN1 (drebrin 1)
- DSE (dermatan sulfate epimerase)
- DST (dystonin)
- EGR1 (early growth response 1)
- EMP3 (epithelial membrane protein 3 (MAM blood group))
- EPCAM (epithelial cell adhesion molecule)
- FCMR (Fc mu receptor)
- FHL2 (four and a half LIM domains 2)
- FOSL1 (FOS like 1, AP-1 transcription factor subunit)
- GATA3 (GATA binding protein 3)
- GPRC5A (G protein-coupled receptor class C group 5 member A)
- GRB10 (growth factor receptor bound protein 10)
- GUCY1A1 (guanylate cyclase 1 soluble subunit alpha 1)
- IL7R (interleukin 7 receptor)
- ITGA5 (integrin subunit alpha 5)
- ITPR1 (inositol 1,4,5-trisphosphate receptor type 1)
- LAMC2 (laminin subunit gamma 2)
- LCN2 (lipocalin 2)
- LDHB (lactate dehydrogenase B)
- LIMA1 (LIM domain and actin binding 1)
- MAP1B (microtubule associated protein 1B)
- MLLT11 (MLLT11 transcription factor 7 cofactor)
- MOK (MOK protein kinase)
- MSN (moesin)
- MVP (major vault protein)
- MXRA7 (matrix remodeling associated 7)
- NIBAN1 (niban apoptosis regulator 1)
- NNMT (nicotinamide N-methyltransferase)
- NOS3 (nitric oxide synthase 3)
- NR3C1 (nuclear receptor subfamily 3 group C member 1)
- PALLD (palladin, cytoskeletal associated protein)
- PARP8 (poly(ADP-ribose) polymerase family member 8)
- PHLDA1 (pleckstrin homology like domain family A member 1)
- PLAUR (plasminogen activator, urokinase receptor)
- PRKAR2B (protein kinase cAMP-dependent type II regulatory subunit beta)
- PRKCH (protein kinase C eta)
- RALB (RAS like proto-oncogene B)
- RBP1 (retinol binding protein 1)
- RGS1 (regulator of G protein signaling 1)
- RGS4 (regulator of G protein signaling 4)
- RRAGD (Ras related GTP binding D)
- SAT1 (spermidine/spermine N1-acetyltransferase 1)
- SFN (stratifin)
- SOX4 (SRY-box transcription factor 4)
- TARP (TCR gamma alternate reading frame protein)
- THBD (thrombomodulin)
- THBS1 (thrombospondin 1)
- TOMM34 (translocase of outer mitochondrial membrane 34)
- TPM2 (tropomyosin 2)
- TRIB2 (tribbles pseudokinase 2)
- TUBB6 (tubulin beta 6 class V)
- UCHL1 (ubiquitin C-terminal hydrolase L1)
- VDAC1 (voltage dependent anion channel 1)
- WSB2 (WD repeat and SOCS box containing 2)
- ZNF274 (zinc finger protein 274)

Down-regulated or lower (95):
- SLC2A10 (solute carrier family 2 member 10)
- MSH2 (mutS homolog 2)
- HMOX1 (heme oxygenase 1)
- HMGB2 (high mobility group box 2)
- NEAT1 (nuclear paraspeckle assembly transcript 1)
- FGG (fibrinogen gamma chain)
- TMEM97 (transmembrane protein 97)
- SKP2 (S-phase kinase associated protein 2)
- SIK1 (salt inducible kinase 1)
- ID1 (inhibitor of DNA binding 1)
- TMEM243 (transmembrane protein 243)
- GPC3 (glypican 3)
- ANG (angiogenin)
- CYP2J2 (cytochrome P450 family 2 subfamily J member 2)
- A1CF (APOBEC1 complementation factor)
- IMPA2 (inositol monophosphatase 2)
- PACSIN3 (protein kinase C and casein kinase substrate in neurons 3)
- ACOX2 (acyl-CoA oxidase 2)
- TF (transferrin)
- ITIH2 (inter-alpha-trypsin inhibitor heavy chain 2)
- SERPINA6 (serpin family A member 6)
- FCGBP (Fc gamma binding protein)
- NFKBIA (NFKB inhibitor alpha)
- DLK1 (delta like non-canonical Notch ligand 1)
- ORM1 (orosomucoid 1)
- APOB (apolipoprotein B)
- AKR1C3 (aldo-keto reductase family 1 member C3)
- AKR1B10 (aldo-keto reductase family 1 member B10)
- PAH (phenylalanine hydroxylase)
- IGFBP5 (insulin like growth factor binding protein 5)
- SERPINA3 (serpin family A member 3)
- SERPIND1 (serpin family D member 1)
- DHRS2 (dehydrogenase/reductase 2)
- TMT1A (thiol methyltransferase 1A)
- TGFBI (transforming growth factor beta induced)
- FABP1 (fatty acid binding protein 1)
- PLCXD1 (phosphatidylinositol specific phospholipase C X domain containing 1)
- CHEK2 (checkpoint kinase 2)
- GATM (glycine amidinotransferase)
- CEBPA (CCAAT enhancer binding protein alpha)
- FGFR3 (fibroblast growth factor receptor 3)
- APOA1 (apolipoprotein A1)
- ABAT (4-aminobutyrate aminotransferase)
- APOA2 (apolipoprotein A2)
- DHCR24 (24-dehydrocholesterol reductase)
- AGT (angiotensinogen)
- PTPRN2 (protein tyrosine phosphatase receptor type N2)
- SERPINF1 (serpin family F member 1)
- DZIP1 (DAZ interacting zinc finger protein 1)
- APOM (apolipoprotein M)
- LGR4 (leucine rich repeat containing G protein-coupled receptor 4)
- CHN2 (chimerin 2)
- CREB3L1 (cAMP responsive element binding protein 3 like 1)
- ELP1 (elongator acetyltransferase complex subunit 1)
- MCM4 (minichromosome maintenance complex component 4)
- CD34 (CD34 molecule)
- SORBS3 (sorbin and SH3 domain containing 3)
- CRYL1 (crystallin lambda 1)
- LGR5 (leucine rich repeat containing G protein-coupled receptor 5)
- SPINK5 (serine peptidase inhibitor Kazal type 5)
- PAPSS2 (3'-phosphoadenosine 5'-phosphosulfate synthase 2)
- ID3 (inhibitor of DNA binding 3)
- NIPSNAP1 (nipsnap homolog 1)
- UBE2C (ubiquitin conjugating enzyme E2 C)
- B3GNT1
- CYB5A (cytochrome b5 type A)
- SPP1 (secreted phosphoprotein 1)
- ABCG2 (ATP binding cassette subfamily G member 2 (JR blood group))
- CDK1 (cyclin dependent kinase 1)
- ENPP2 (ectonucleotide pyrophosphatase/phosphodiesterase 2)
- HMGA2 (high mobility group AT-hook 2)
- AFP (alpha fetoprotein)
- ERBB3 (erb-b2 receptor tyrosine kinase 3)
- DDX3Y (DEAD-box helicase 3 Y-linked)
- FGA (fibrinogen alpha chain)
- MCAM (melanoma cell adhesion molecule)
- RGCC (regulator of cell cycle)
- SERPINA1 (serpin family A member 1)
- CKS2 (CDC28 protein kinase regulatory subunit 2)
- ABCC6 (ATP binding cassette subfamily C member 6)
- FABP7 (fatty acid binding protein 7)
- PLPP3 (phospholipid phosphatase 3)
- XBP1 (X-box binding protein 1)
- APOH (apolipoprotein H)
- AHSG (alpha 2-HS glycoprotein)
- HLF (HLF transcription factor, PAR bZIP family member)
- COL1A2 (collagen type I alpha 2 chain)
- FGB (fibrinogen beta chain)
- TP53 (tumor protein p53)
- RNASE4 (ribonuclease A family member 4)
- UGT2B28 (UDP glucuronosyltransferase family 2 member B28)
- CKS1B (CDC28 protein kinase regulatory subunit 1B)
- TOP2A (DNA topoisomerase II alpha)
- ROBO1 (roundabout guidance receptor 1)
- PDIA6 (protein disulfide isomerase family A member 6)
